Silenced gene: RBM27
Species: Homo sapiens
Database: CM4AI KOLF21J CRISPRi Gene Perturbation Atlas, Harmonizome

Up-regulated genes (281):
AAR2, ABR, ACE2, ACOT6, ACSL6, ACTR3C, ADAM11, ADAM20, ADGRA1, AMOT, ANO3, APLP1, AQP4, ARHGEF38, ARIH1, ASAH2B, ASH1L, ASIC3, ATXN7L2, B3GALT9, BBS5, BHLHE41, BIRC5, BMPER, BNC1,
BTK, BTNL8, C15orf62, C16orf89, C1QL2, C1QTNF2, C3, C3orf18, CA9, CACNA1A, CACNA2D4, CACNB3, CALHM2, CATSPERQ, CCDC159, CCDC17, CD226, CD248, CDCP2, CDKN2C, CEACAM8, CERCAM, CFAP141, CFAP53, CHAD,
CHCT1, CHRFAM7A, CIT, CLCNKB, CLPSL1, CLRN1, COX6A2, CPB2, CPO, CRB1, CREB3L4, CRYGS, CSPG4, CTAGE9, CYP3A43, CYSTM1, CYYR1, DHRSX, DKK1, DOCK6, DRC12, DUSP13B, EBF3, EID3, EIF3CL,
ELMO3, EPOP, EQTN, EVPLL, FAHD2B, FAM181B, FAM186A, FAM90A1, FCGR2A, FOXJ1, GABRA4, GABRR2, GDA, GJD3, GLO1, GNAT2, GOLGA6B, GOLGA6C, GPAT2, GPR146, GPRASP3, GRM6, GRXCR2, GSTT4, GUCY2F,
H1-10, HCLS1, HCRTR2, HDGFL2, HIGD1B, HLA-DOB, HNRNPA1, HOGA1, HSD11B1, IL16, IL2RB, IQCF1, IQGAP1, IRX3, ISM2, ITIH4, JHY, JSRP1, KCNG2, KCNK15, KCNK2, KCNS1, KLK15, KLRF1, KREMEN2,
KRT23, LDAH, LDHAL6A, LEO1, LGALS12, LILRB5, LIME1, LIPH, LMNTD2, LRRC36, LRRC74B, LRRK2, LRRTM2, LRRTM4, LSM2, LSM3, LSMEM1, LY6K, LYNX1, LYST, MAGEA12, MAGED4, MAPK1, MBOAT4, MCHR1,
MIB1, MILR1, MPST, MUC3A, MUCL3, MUSK, MVD, NACA2, NANOG, NBPF20, NCCRP1, NDUFB1, NKD2, NPPA, NR2C2AP, NXPE2, OBSL1, OGFR, OPN1SW, OPRL1, OR2A5, OR2B6, OR52A5, OR9Q1, OXT,
PAX3, PBXIP1, PCDH19, PCDH8, PCDHGA1, PCDHGA7, PCDHGA8, PDZD2, PDZD7, PGRMC1, PHF21B, PMP22, POLD2, POLR1B, POLR2I, POTEI, POU3F2, POU5F2, PRDM6, PROB1, PRRX1, PRSS22, PRSS50, PSD2, PSD4,
PSMD3, PSTPIP1, PTMA, RBP1, RBP4, REDIC1, RGSL1, RHOXF2, RNASE1, RPAP2, RPL13, RPL31, RTL6, RUNX3, S100B, SAA4, SAXO3, SBSN, SCD5, SCN2B, SCRG1, SCRT2, SEMG1, SERF1A, SERPINE1,
SH3BGRL3, SLC11A1, SLC25A42, SLC2A2, SLC2A9, SLC6A4, SLCO4A1, SPATA31H1, SPDYE2B, SPIB, SPMIP9, SPRR1B, SRSF2, STAM2, SULT1A2, TAF9B, TARS3, TAS2R31, TBX22, TCAF2, THSD7A, TMC3, TMEM229B, TMEM258, TMIGD3,
TNFRSF1B, TNFSF4, TP53, TPPP, TPRN, TRIM73, TRPC1, TSNAXIP1, TTC29, TUBB1, UBA5, UBE2D2, UBE2J2, UBE2M, UCP1, UGCG, UPB1, UPK1A, VASP, VPS13B, VSTM2A, VWA5B2, VWC2L, WDR93, WEE2,
WNT3A, ZFHX2, ZMYND11, ZMYND15, ZNF222, ZNF544
